Organism: Homo sapiens
Source: Harmonizome dataset LINCS L1000 CMAP CRISPR Knockout Consensus Signatures
Set type: gene perturbation
Association: gene-gene associations by differential expression of gene A following perturbation of gene B
Measurement: gene expression by L1000 assay

Increased expression (249):
IFI27, ATF3, RHOB, CHAC1, PROM1, GNAI1, LCN2, AKAP12, METRN, RPS4Y1, DKK1, DEFB1, S100P, H1-0, ISG20, LTF, RAD23B, RNF167, CXCL8, ASNS, ALCAM, ARPP19, DUSP5, ALDH1A1, GABARAPL1,
NPR3, PTP4A1, HSPA2, CXCL2, BIN1, TPD52L1, ALDH2, TACSTD2, GDF15, RHOF, UGCG, PPP1R15A, SAT1, CLU, MAL, TGM2, UCHL1, SERPINB2, IL1R2, TSPYL5, GABRP, HTATIP2, GPRC5A, MYBPC1, POPDC3,
CTH, EIF1AY, PSAP, ALDH3A1, TNFAIP3, VCAM1, ANXA3, FOSL2, SMURF2, ATP6V1D, PRPF4, PENK, CDKN1A, ABLIM1, DRC9, DNAJC7, GSTP1, SLC2A5, SCEL, ADAMTS1, CRYAB, DLST, PSAT1, CSRP3, BIRC3,
YPEL5, RAB11FIP1, SIAH2, PIP5K1A, MBD1, KLHL24, CALB1, HBD, IER3, CSGALNACT1, CCNB1IP1, TARP, JPT2, KLF2, POLDIP2, EZR, SLC4A1, AOC1, FAM171A1, MET, BCL2L1, G6PD, MT1F, CXCL1, DUSP1,
FOXC1, SLC1A1, CXCL5, PSMB8, KCNJ16, IL6ST, RELB, BPGM, TRAF4, HERC6, IFRD1, BCL2A1, NAT1, OAT, MBOAT7, STOM, DNAJB9, GJA1, MYRF, PTGES, LY6D, ADPRM, CRIP1, BAALC, GOLM1,
HMOX1, CST7, TFPI2, SIK1, MSMB, IL15, ISG15, GYPC, ZNF277, GPX1, FSTL3, MT1E, HGD, ETNPPL, CNTN1, MT1G, TNIP1, RGS10, RND1, ARG1, SNAPC1, CITED2, PERP, TRIM16, EMC3,
AVPI1, JUNB, SH3BGR, BAX, MAP1LC3B, AAGAB, NCOA4, PRMT1, WFDC2, MAGEB2, COX7A2L, SLC16A1, HTR2B, KRT7, CLIC3, DNTT, FXYD2, IGFBP4, MAFF, TGIF1, P4HA2, ARPC5L, ORC5, FOSB, MUC5AC,
KYNU, ARL8B, CLDN7, GLIPR1, GZMB, SYNGR2, RHCG, RRAS2, NPC2, MCOLN1, DIO2, TNFAIP8, TMED9, IFI6, EEIG1, CYP2E1, PON2, TNKS2, RCAN1, GADD45B, FLT3, TRIP6, ZNF394, SLC1A4, ANXA11,
ABCB1, RRAGD, GATM, MAGEH1, GOLGA7, EIF2S2, BBOF1, LTB, P3H2, CXCL13, FHL2, USP18, NEDD4, BASP1, ABHD4, BDNF, ARPC1B, SHOC2, SRC, FUCA1, RAB5IF, ZFP36, AKAP8L, SLC7A5, FAS,
MT1HL1, TCN1, TPM4, AK1, TNFSF9, HACD1, TARS1, MOSPD1, VAMP8, IFT20, CKS2, SLC35A3, GADD45G, ENPP2, PSEN1, DHRS7, MVP, PDAP1, CD59, PLK2, CXCL6, PRF1, CCDC28A, STAT4

Decreased expression (250):
SSBP2, CXCL14, GAS1, AEBP1, A2M, DPYSL3, PAK1, ITM2A, TIMP3, MYH11, CEBPA, CTSK, PLAT, POSTN, RGS5, ARHGEF40, ASPN, PBX3, MAF, MXRA5, DCLK1, COL15A1, FCGBP, WDR7, MAFB,
LSM5, KCTD12, SELENOP, NVL, SERPINF1, XIC, SMC1A, CRABP2, NPEPL1, MGP, ESR1, AUTS2, LEF1, PMP22, FRZB, NELL2, SCUBE2, SKIC2, PDGFRA, CPE, DEGS1, GREM1, MB, ATP5ME, COLEC12,
PLK1, ADGRF5, DPYD, NSG1, CLEC2B, CHI3L1, TOX3, SCGB2A2, ANGPTL2, CDH3, IFRD2, MATN2, SEMA3C, SNAI2, GPC3, OLFM1, PCOLCE, LRRC15, COL16A1, CRABP1, NLGN4X, VAMP1, PRDX2, SPARC, THAP12,
TSPAN4, SCGB2A1, SCGB1D2, FST, AFP, CP, GPRASP1, ZMIZ1, LIMCH1, LIN28A, HNMT, KCTD14, FCGR2A, THBS2, LCP1, CBX1, GABRE, ATP1A1, SLCO3A1, TXLNA, WT1, TGFBR3, CDC25B, APOA2, CHST1,
RIN2, JCHAIN, STAB1, PLCXD1, GUSBP3, USP22, CXADR, COL14A1, RGL1, CYP4B1, CD93, ENPP1, BCHE, INSIG1, DHFR, NREP, PER3, BHLHE41, FBP1, FABP1, RAPSN, RTN1, SKP2, THBS4, MMP1,
PID1, PRKDC, TARDBP, KCNS3, MXRA8, SLC29A1, COL10A1, IGFBP5, HNRNPA3, ADARB1, AGAP1, RAI2, SELENBP1, COMP, NANOG, DCN, SPRY1, ITGA4, PODXL, PLXDC1, FAM13A, CCNB1, GYG2, AHSG, PDGFRL,
FCGR2B, CTBP1, MTARC1, APOB, PDZRN3, SERPING1, DKK2, COL3A1, TRIM44, FOXM1, CCNF, RARRES2, MAOA, L1TD1, SEPTIN10, TRMT5, COL5A2, NCOR2, MEIS1, FBLN1, OPHN1, AGTR1, OBSL1, MMP3, GPNMB,
STON1, SFRP4, ADH1B, CES3, ELN, STEAP3, NID1, KANK2, TENT5A, COL1A2, MFAP4, QPRT, EMP2, PPP3CA, TENT4A, ALB, GAS2, SLC24A3, LUM, PLN, RSF1, PHC1, TLE2, UBE2G2, SNX10,
ZFPM2, CD99, IPO9, RNF128, APOH, SLIT2, DDX21, CALD1, DTX4, ADCY1, FN1, PMEL, HOXD1, PEG3, CHN2, ALG8, SSPN, TBC1D30, TLN1, TBCD, TRPS1, DEK, HMGB2, CSAD, MSANTD2,
SCD5, EPHA3, TNFAIP6, SLC20A1, FDPS, PRMT2, CPB1, SDC2, NSD2, SERPINA1, SETD6, AKR7A2, ADGRG2, MYH10, THBS1, DOK5, CASP10, SLC27A3, PIMREG, RCAN2, NINL, ESRP2, PLEKHM1, RET, CLNS1A

Gene list: PRSS8
protease, serine, 8. This gene encodes a trypsinogen, which is a member of the trypsin family of serine proteases. This enzyme is highly expressed in prostate epithelia and is one of several proteolytic enzymes found in seminal fluid. The proprotein is cleaved to produce a light chain and a heavy chain which are associated by a disulfide bond. It is active on peptide linkages involving the carboxyl group of lysine or arginine. [provided by RefSeq, Jul 2008] (NCBI Entrez Gene Database, 5652)
Link: https://ncbi.nlm.nih.gov/gene/5652
